# CPC006 SKMEL28 6H-methylene blue-10.0

Organism: Homo sapiens
Source: Enrichr library LINCS L1000 Chem Pert
Set type: genes differentially expressed after treatment with a drug or compound
Resource: https://clue.io/

Up-regulated or higher (114):
AAGAB, AAK1, AGO2, ALDH18A1, APOE, AQP1, ARHGAP19, ARHGAP22, ASAH1, ASRGL1, ATP6V1C1, ATXN10, BCAR3, BTF3P11, CACNG4, CACNG5, CAST, CDC40, CDH3, CEP76, CMPK1, CPD, CPNE3, CTNNAL1, DLGAP4,
DNTTIP2, DPF2, DTNA, DYNC1LI2, EFHD1, EPHX2, EPS8, ERC2, ERG, H2BC8, H4C4, HADHA, HAVCR1, HOMER2, HTR2C, HUS1, IER3, ITCH, ITGA2B, ITPK1, KBTBD11, KLHL26, KNG1, KPNB1, LDLRAP1,
LIMCH1, LIN7A, LMO4, LMX1B, MAU2, MVB12B, NABP1, NPAS1, NPAS2, NPBWR2, NR0B1, NR0B2, NR2E3, NRG1, OR1D2, OSGIN1, PDE4DIP, PDE6G, PLEC, PLXNA1, PMP22, POLD4, PPP1R14B, PRDM1, PRPF18,
PTK2B, PTPRC, PVALB, PVR, RAC2, RAD50, RFPL2, RGS9, RPL18, SH2D3A, SH3BP5, SLC22A1, SLC38A7, SNAPC3, SOD2, SPICE1, SPINK2, SPPL2B, SQLE, SRC, STK38, STX1A, SYNRG, TAF1A, TAPBPL,
TBC1D1, TCEAL4, TCF20, TCP10L3, TGFB3, TIMM8A, TJAP1, UCP3, UTP14A, WASHC3, XK, ZNF148, ZNF174, ZNF821

Down-regulated or lower (71):
ABCD1, ABHD2, ACRV1, ACTB, ACYP2, ADRB3, AKR1C1, AKR7A2, AP1M2, APRT, ARL6IP4, ASAP3, ASB1, ASGR2, ASPH, ATP5MJ, ATP6V0A2, ATXN7L1, B4GALT1, B4GALT7, BBIP1, BBS4, BIRC3, BLVRA, BRD3,
BTC, CACNA1I, CACNB1, CALM1, CAMSAP1, CCDC33, CD69, CDKN1C, CEACAM5, CMAHP, CYB5B, CYP2A7, CYP4F11, DAXX, DCP1A, DENND3, DHRS2, DNAJC4, DOCK9, DZIP1, EFCAB14, EPB41L1, ESS2, FAHD2A, FAM53B,
FXR1, FXYD6, GCAT, GLRX, ITFG1, KLHL23, LINC00574, NIBAN1, NRIP1, OXCT1, PCM1, PSMB10, PYCR1, QTMAN, RAB27A, SLC25A16, SPDEF, STAT5B, TBC1D31, TSPAN3, WIPI1
